Organism: Homo sapiens
Source: Enrichr library RNAseq Automatic GEO Signatures Human
Set type: genes differentially expressed between conditions of a GEO RNA-seq study

Up-regulated or higher (250):
MICAL3, COLGALT2, FSCN1, ADAMTS2, PLXNB2, LDB3, COL3A1, IGFBP6, FNIP2, TRPM2, LRRC8E, FNDC1, RP11-613M10.8, MYL7, C2CD2, NYNRIN, EPHA4, CTHRC1, WNT2B, PTGIS, AMPH, ARHGAP31, PLEKHH2, PTPRU, GPR143,
CORO2B, HEG1, PLXNA2, FBN2, SYTL5, GALNTL6, COL9A2, SPTBN2, MCAM, B3GALNT1, FSHR, PCLO, RBPMS, TRANK1, MXRA8, PAXX, OPLAH, MSC, PIK3R3, KIAA0930, ACSL1, CYBA, APOE, HSD17B6, E4F1,
C1QTNF5, HHIPL1, GALNT15, PLEKHA7, COL8A2, AFF3, GULP1, MELTF, FBLN1, TRIM54, SGCD, STING1, EDN2, TRIB1, GRB10, ANKRD52, TBC1D2, MEGF6, FBXW5, CYP26A1, COL1A1, NHSL1, BIRC7, JUP, TNFRSF21,
DRC11, SLC8A1, MMP2, C3, SMYD3, HSPB3, SULF2, EPPK1, TRIM6, PGAP6, SPOCD1, DACT1, MMP11, EXPH5, CAMK2A, ADAMTS9, ARHGEF17, ARHGAP26, ISG15, TMEM178B, SLC7A6, FASN, MAN1C1, FBLN2, SH3PXD2A,
ARSI, KCNC4, LRFN4, CASP1, LAMA3, THY1, USP35, NOTCH1, PIK3AP1, CRISPLD1, IRAG1, SLC45A2, PDE5A, ACACB, ALDH4A1, FLG, COL16A1, CYP4V2, FMN1, NOL6, RNF207, ANKRD6, TP53INP2, ITIH3, STRIP2,
BHMT2, CCDC9B, ALPK2, MAMLD1, CSPG4, SULF1, ATP10D, BCAR1, RRP12, ANGPTL7, KRT81, SGIP1, CPNE7, FRMD4B, CD109, BBOX1, LOXL1, AGMAT, HYDIN2, ADAMTS14, LRRC32, CD74, TENM3, SDC1, CEMIP,
TJP2, LIMS2, MAP2K3, FAM169A, SCN2A, HIP1, LUM, COL18A1, ACTA2, DPP4, DSC1, CLIC6, PRUNE2, MAP3K7CL, PIP4K2A, ANXA8, ARHGAP1, GPC4, CDH17, JPH2, DYSF, NNMT, MXRA5, LRRC2, SERPINB1,
TANGO6, CASP4, PRICKLE1, RFTN1, NME3, HAPLN3, TLR3, MEDAG, PLBD1, CSF1, BDKRB2, GEM, IL18, TUBB2A, ARNT2, CACNA1D, HRNR, GASK1B, KRT18, ITGA11, ADAMTS5, KMO, ID3, KIF26B, MFAP4,
GREB1L, BDKRB1, GALNT5, LIMK2, ANKRD30BL, RHOJ, PEAK1, CFH, FRAS1, MEF2C, CTPS1, TAP2, GPX1, GAS6, MFGE8, RRAD, SPTLC3, TINAGL1, NAV2, FAAP100, UNC13D, PLXND1, TIMP3, SLC6A17, STON1,
NAV3, XIRP1, URB1, TGM2, ITGA7, CACNB4, C3orf52, DOK7, PKD1, NCF2, PDZRN3, THBS3, ARHGEF3, ADGRB2, ATP10A, TRIM6-TRIM34, HTRA1, ADGRG1, ICAM1, TAGLN, BAG2, THBS2, ERC2, AGT, GABRA5

Down-regulated or lower (250):
ABTB3 AC090094.1 ACBD5 ADAM9 ADAMTS20 ADAMTS6 ADM AGPAT5 AK2 AK4 AK4P1 ALDOA ALDOC ANKRD12 ANKRD37 ANKZF1 ANO6 AP3S1 APPL1 ARB2A ARFGEF3 ARHGEF37 ARLN ARRDC3 ARRDC4
ASPH B4GAT1 BEND5 BMAL1 BNIP3 BNIP3L BNIP3P1 BPNT2 BRINP1 BTF3 C2orf72 CA12 CA9 CAMK4 CANX CARHSP1 CBX1 CCDC148 CCNG2 CDK14 CDK19 CEP85L CFAP96 CFDP1 CNTN1
COL11A1 CP CRYBG3 CTD-2207O23.3 CXCR4 CYP24A1 DARS1 DDIT4 DDX3Y DDX50 DEPP1 DLG1 DOCK7 DPCD DPYSL2 EFCAB13 EFNA3 EGLN1 EGLN3 EIF3H EIF4B ENO1 ENO2 EPB41L4B EPHA3
EPHA5 ERO1A ESCO1 ESYT2 F11R F2R FAM162A FAM47E-STBD1 FAT3 FER1L4 FNBP1L FRMD5 GAPDH GBE1 GCNT1 GPI GPR160 GRM1 GSG1L HILPDA HK2 HS3ST3B1 HSDL2 HSP90B1 IARS2
IFI44 IFI44L IGFBP3 IKBIP IL33 IL7R INPP4B INSIG2 INSR INSYN2B IPMK JUN KCNMA1 KCTD11 KCTD16 KDM3A KDM4C KDM7A KIAA1191 LDHA LGALS8 LNPK LOX LOXL2 LUZP2
MAP2K1 MARCHF1 MIMS1 MLLT3 MME MSH6 MXI1 NAMPT NAMPTP1 NARF NBAS NDN NDRG1 NDUFC2-KCTD14 NIM1K NPPB NR3C1 OSMR P4HA1 PADI2 PAICS PAM PCYT1B PDK1 PDK3
PEG10 PEX11A PFKFB3 PFKFB4 PGK1 PGM1 PIAS2 PKM PLEKHA2 PLIN2 PLOD2 POFUT4 POLI PPFIA4 PPP1R3C PRKAA2 QKI RAB20 RAB32 RAP2A RAPGEF4 RASSF4 RB1CC1 RBAK RGS7
RIMKLA RIMS1 RLF RNF13 RNF145 RNF187 RNF24 RORA RP11-155G14.5 RP11-466H18.1 RP11-475I24.1 RP11-61L23.2 RP11-632K20.7 RPL13AP5 RPL26 RPL37 RSBN1 S100A10 SBF2 SCD SDAD1P1 SEC11A SEC61G SERPINE1 SERPINE2
SFRP1 SLC16A1 SLC25A36 SLC2A1 SLC2A12 SLC5A3 SMAD5 SMC2 SMS SNTB1 SPAG4 SPDL1 SPP1 STAMBP STK35 SYT1 SYTL2 TFRC TGFA TGFBI THOC7 TMEM123 TMSB10 TP63 TPI1
TSR1 TTC3 UQCRB USP28 USPL1 VDAC1 VEGFA VKORC1 VLDLR WDR54 WSB1 YEATS2 YPEL1 ZDBF2 ZDHHC20P1 ZFP62 ZNF141 ZNF160 ZNF292 ZNF395 ZNF404 ZNF470 ZNF654 ZNF736P9Y ZNF84

Gene list: Ascorbate Vegf Retinal Pigment GSE121137 1
Study: GSE121137
